Organism: Homo sapiens
Source: Harmonizome dataset LINCS L1000 CMAP CRISPR Knockout Consensus Signatures
Set type: gene perturbation
Association: gene-gene associations by differential expression of gene A following perturbation of gene B
Measurement: gene expression by L1000 assay

Increased expression (250):
RPS4Y1, EIF1AY, KDM5D, DDX3Y, CDCA4, DEGS1, TXNDC9, SERPINF1, POLE2, GSTT1, RPA3, TMEM14B, MAP7, STIMATE, GNG10, SKIC8, NMU, USP9Y, CNPY3, GPX3, PLA2G2A, TGFB3, LDOC1, COMMD8, CPVL,
GSTO1, SC5D, PCK1, RWDD1, SNRPG, LSM5, ZDHHC4, SELENOP, NPY, SLC27A5, TMEM126B, POLR2L, ENPP1, LYRM4, TMT1A, NSL1, PHYH, TMEM165, RCN2, CD52, TXNIP, CD2, PRDX4, ESD, ACAT2,
NVL, CXCL9, LSM2, CRLF1, TWF1, HPRT1, WTAP, RAMP1, FABP1, TRAPPC4, TTTY15, TFPI, HSD11B1, FUCA1, FIS1, PCP4, DCK, TMEM38B, DCXR, STEAP1, IL13RA2, CDKN3, SUV39H1, FOXF1, THAP12,
CRYL1, COMP, COXFA4, CCL19, TMEM106B, SATB2, RBX1, ATF1, PPA2, ADK, METTL5, IFITM1, MED28, ALDH2, CTSK, SCRG1, MCUB, CGA, MXRA8, TSPAN6, GPN3, POLR2D, AMD1, EAPP, CCNB2,
ZSCAN18, CLCA1, NDUFB1, FAM162A, APOC2, CRIP1, UGT2B17, ECI2, RARRES1, CXCL11, PTGDS, DLGAP5, WASHC3, CELP, IFITM2, PSMA2, SAR1B, COPS4, SPON1, SRP9, GTF2H5, PFDN5, UFL1, PAGE4, SLC35A3,
SELENOF, IGFBP1, SNRNP25, TRAPPC3, TRAPPC2L, ALG5, CHEK2, QDPR, VWA1, TIMM9, KRAS, RBM3, NFU1, FBXO2, MLF1, IGF1, KDELR2, ITGB3BP, AKR7A3, MAD2L1, TM9SF3, CAPZA2, DSP, RLIG1, RNASE6,
VRK1, PTP4A3, REG1A, TPRKB, NDUFA3, NUCKS1, BET1, HMGN4, COX7A2, SEC23A, HIGD1A, ICA1, SFTPB, MRPS28, ADAMDEC1, PGAM1, SELENOW, FRG1, NDUFB3, CCL18, GSTM3, ADAMTS1, VCAM1, LSM6, HOXB13,
SIVA1, NME4, LST1, TMBIM4, FAM30A, REG1B, LSM3, ASGR2, NDUFA5, AKR1B1, TPSAB1, PLOD2, ZNF124, MAPT, SLC37A4, CFH, POLR2I, FUT1, GET3, ENPP2, VKORC1, ORC4, GZMK, SLC38A1, TEX30,
RSL24D1, PNKP, GNMT, LIPT1, OSBPL8, BPHL, SLC29A1, NPC2, NAT1, ZBTB20, CKS2, CCL8, SERPINI1, LIN7C, WFDC2, SHLD2, TIPRL, KIF1A, DEK, PRPF4, ZNF329, SLIRP, CXCL10, RDH11, GAL,
ELOVL5, IFT57, PDLIM3, GNG11, ADI1, TMEM106C, MSRB2, UGT2B15, CMC2, GLB1L2, THYN1, ANKS1B, KLHDC2, FBXO3, HSPA14, BCL2, ATP5MG, HSD17B12, FRS2, PAK1IP1, GPX1, CRIP2, MMUT, UQCRQ, FST

Decreased expression (249):
XIC, SMC1A, AQP3, TACSTD2, FABP4, GABRP, S100P, S100A9, S100A8, RRS1, PODXL, ATF3, CYP4B1, DDX3X, FXYD3, HSPA1A, MYBPC1, SLPI, KRT13, PFKFB3, CNTN1, PHLDA1, KDM6A, PLK2, ABLIM1,
ROBO1, CRISP3, PPP1R15A, S100A7, MGLL, SEC14L1, TPBG, IGSF3, PSCA, NTRK2, PLXNA1, FABP5, SLC6A14, DKK1, PI3, IER5, GPRC5A, EEF1A2, SEMA3C, PDZK1IP1, MAGEA3, ASAP1, TLE4, SPINK1, TCN1,
SPRR3, NLRP2, CA2, CARMIL1, SGK1, DHRS2, TNIP1, UBA1, DNMT3A, FLNA, TNFSF10, CSRP2, DMD, ZFAND5, TRIM29, RFTN1, EIF2S3, HPGD, NFATC3, NCF2, TRIM16, GPM6B, SERPINA1, CRABP2, ACTA2,
CSTA, RGCC, TNNC1, ANXA1, CDKN1A, SIK1, HSPA6, KRT7, ZRSR2, ZYX, CHD7, RRAGD, MUC5B, CLTB, ITGA6, CLDN10, FSCN1, DDX21, BASP1, CAV1, PUDP, TSPAN7, KAZN, STS, UPF3B,
INAVA, VLDLR, AKR1B10, NCOA1, LHFPL6, SERPINB2, MARCKS, RBMS1, GUCY2C, KRT15, GALNT14, PIR, FZD2, FGF9, RHOBTB3, MID1IP1, CLCA2, MEIS2, EGR1, SFRP1, DST, LCP1, MKNK2, RAB9A, LEF1,
MTUS1, MSMB, MACF1, FHOD3, KRT6A, GSTA1, LAMB3, CD58, SLC2A10, TTN, STXBP2, HSPA9, ADM, SERPINB5, ST3GAL5, ZNF512B, GAREM1, PPM1H, ABHD4, SULT1A1, PTPRZ1, PKD1P1, RUNX3, RASA4, ACTA1,
CAST, ASAP2, RNF44, PNMA2, GSTP1, GOLGA8A, TP63, C14orf132, FOXO1, PRAME, PTPRK, USP9X, RCBTB2, CAPN3, NPIPA1, TM4SF1, CX3CL1, ITPKB, C5AR1, SLC7A1, LAMP3, MMP7, IFRD1, ABCC1, TGFA,
KRT23, DAPK1, IFI27, KRT5, WLS, KLHL41, LARP1, PPL, DNAJC6, EHD3, NOP16, HSPA4, TAC1, NRCAM, STC2, CUX1, HSPH1, TFRC, PLCB1, DMXL2, AHCYL2, ABCC5, MID1, HEY1, ACTN4,
HLA-B, GATM, HOMER1, TRAPPC2, PELI1, LCN2, GNAQ, EGFL6, SLC2A1, BAMBI, SAMD9, COL4A5, IL2RG, GPI, GASK1B, CTSD, AMPD2, COG7, SPINT1, SERPINB3, PABPC4, OFD1, FMO1, CEACAM6, AHCYL1,
MFAP5, VCL, RTN4, FNDC3B, TNFAIP2, SIRPA, PLAT, FGFR2, CHST11, FAIM, RGS13, H2BC21, LY75, RNF187, BAG3, RIPK2, NCALD, MSX1, FBLN5, RTN2, ELF1, RRAD, HUWE1, KPNB1

Set: IL18BP
interleukin 18 binding protein. The protein encoded by this gene functions as an inhibitor of the proinflammatory cytokine, IL18. It binds IL18, prevents the binding of IL18 to its receptor, and thus inhibits IL18-induced IFN-gamma production, resulting in reduced T-helper type 1 immune responses. This protein is constitutively expressed and secreted in mononuclear cells. Elevated level of this protein is detected in the intestinal tissues of patients with Crohn's disease. Alternatively spliced transcript variants encoding different isoforms have been described for this gene. [provided by RefSeq, Feb 2011] (NCBI Entrez Gene Database, 10068)
Link: https://ncbi.nlm.nih.gov/gene/10068
